Gene set: natamycin-5809
Species: Homo sapiens
Database: Harmonizome dataset CMAP Signatures of Differentially Expressed Genes for Small Molecules
Set type: small molecule perturbation
Association: gene-small molecule associations by differential expression of gene following small molecule perturbation
Measurement: gene expression by microarray

Increased expression (98):
- AASS (aminoadipate-semialdehyde synthase)
- ACE (angiotensin I converting enzyme)
- ACVR1B (activin A receptor type 1B)
- AKR1C1 (aldo-keto reductase family 1 member C1)
- ALDH7A1 (aldehyde dehydrogenase 7 family member A1)
- ARHGEF26 (Rho guanine nucleotide exchange factor 26)
- ARMC6 (armadillo repeat containing 6)
- BAZ1B (bromodomain adjacent to zinc finger domain 1B)
- BCR (BCR activator of RhoGEF and GTPase)
- CASP1 (caspase 1)
- CCL27 (C-C motif chemokine ligand 27)
- CCNT1 (cyclin T1)
- CCPG1 (cell cycle progression 1)
- CD70 (CD70 molecule)
- CDON (cell adhesion associated, oncogene regulated)
- CEP250 (centrosomal protein 250)
- CFAP68 (cilia and flagella associated protein 68)
- CFLAR (CASP8 and FADD like apoptosis regulator)
- CRYBB2P1 (crystallin beta B2 pseudogene 1)
- CTDP1 (CTD phosphatase 1)
- CTSF (cathepsin F)
- DENND3 (DENN domain containing 3)
- E2F4 (E2F transcription factor 4)
- EHBP1L1 (EH domain binding protein 1 like 1)
- EPHB2 (EPH receptor B2)
- FABP3 (fatty acid binding protein 3)
- FAM50B (family with sequence similarity 50 member B)
- FCGRT (Fc gamma receptor and transporter)
- FLOT1 (flotillin 1)
- FLT4 (fms related receptor tyrosine kinase 4)
- GDAP1 (ganglioside induced differentiation associated protein 1)
- GGA2 (golgi associated, gamma adaptin ear containing, ARF binding protein 2)
- GPR137 (G protein-coupled receptor 137)
- GPR176 (G protein-coupled receptor 176)
- H2AJ (H2A.J histone)
- H3C1 (H3 clustered histone 1)
- HOXA4 (homeobox A4)
- IGHM (immunoglobulin heavy constant mu)
- IGL (immunoglobulin lambda locus)
- IL16 (interleukin 16)
- IL4R (interleukin 4 receptor)
- IL5RA (interleukin 5 receptor subunit alpha)
- IRAK4 (interleukin 1 receptor associated kinase 4)
- KITLG (KIT ligand)
- KMT5A (lysine methyltransferase 5A)
- KSR1 (kinase suppressor of ras 1)
- LAMC3 (laminin subunit gamma 3)
- LEFTY2 (left-right determination factor 2)
- MAN2A2 (mannosidase alpha class 2A member 2)
- METTL16 (methyltransferase 16, RNA N6-adenosine)
- MXD4 (MAX dimerization protein 4)
- MYH14 (myosin heavy chain 14)
- NBEAL2 (neurobeachin like 2)
- NEK1 (NIMA related kinase 1)
- NUDT6 (nudix hydrolase 6)
- OAS2 (2'-5'-oligoadenylate synthetase 2)
- ONECUT2 (one cut homeobox 2)
- OPA3 (outer mitochondrial membrane lipid metabolism regulator OPA3)
- PACRG (parkin coregulated)
- PEX16 (peroxisomal biogenesis factor 16)
- PHF7 (PHD finger protein 7)
- PKD1L1-AS1 (PKD1L1 antisense RNA 1)
- PPP3R1 (protein phosphatase 3 regulatory subunit B, alpha)
- PPP4R4 (protein phosphatase 4 regulatory subunit 4)
- PRB1 (proline rich protein BstNI subfamily 1)
- PRF1 (perforin 1)
- PRPF18 (pre-mRNA processing factor 18)
- RAB11FIP3 (RAB11 family interacting protein 3)
- RAB2A (RAB2A, member RAS oncogene family)
- RARG (retinoic acid receptor gamma)
- RGS12 (regulator of G protein signaling 12)
- SAMD4A (sterile alpha motif domain containing 4A)
- SEMA4D (semaphorin 4D)
- SHANK2 (SH3 and multiple ankyrin repeat domains 2)
- SIPA1L3 (signal induced proliferation associated 1 like 3)
- SIRPB1 (signal regulatory protein beta 1)
- SLC4A4 (solute carrier family 4 member 4)
- SMYD2 (SET and MYND domain containing 2)
- SNAPC2 (small nuclear RNA activating complex polypeptide 2)
- SPHK2 (sphingosine kinase 2)
- STS (steroid sulfatase)
- STX7 (syntaxin 7)
- SYMPK (symplekin scaffold protein)
- SYT11 (synaptotagmin 11)
- TBL1Y (transducin beta like 1 Y-linked)
- TIMM50 (translocase of inner mitochondrial membrane 50)
- TMCC1 (transmembrane and coiled-coil domain family 1)
- TNFRSF13B (TNF receptor superfamily member 13B)
- TPMT (thiopurine S-methyltransferase)
- TSKU (tsukushi, small leucine rich proteoglycan)
- TTC38 (tetratricopeptide repeat domain 38)
- UROD (uroporphyrinogen decarboxylase)
- WWP2 (WW domain containing E3 ubiquitin protein ligase 2)
- XIAP (X-linked inhibitor of apoptosis)
- ZC3H7B (zinc finger CCCH-type containing 7B)
- ZNF236 (zinc finger protein 236)
- ZNF606 (zinc finger protein 606)
- ZXDB (zinc finger X-linked duplicated B)

Decreased expression (100):
AMPD2, ANKRA2, ASAP1-IT1, AZI2, C10orf88, C2orf68, CARD8, CARMIL1, CBX7, CCP110, CEP131, CHAC1, CTSD, CTSK, CYP27A1, DDIT3, DNAL4, DOLPP1, EDC3, ELOVL4, EMC6, EPPK1, ERCC2, ERN2, F8,
FAM222B, FHOD1, FOXA1, GABPA, GNAZ, GTF2H2B, GTPBP2, H1-6, H2AC13, H2AC14, HAUS7, HSD17B14, HYMAI, JHY, KATNIP, KRT15, LRRC20, LRRC42, LZTR1, LZTS3, MANSC1, MAP3K2, MAP6D1, MBTD1, MCM9,
MGAT4B, MGC12488, MYBBP1A, NALF1, NCBP3, NCS1, NDE1, NME6, NPM3, NPR3, NRSN2, OR7E47P, ORC2, PAN2, PDE12, PDHX, PHLDA3, PLCD1, PLEKHA2, PPP4R3B, PRKAA2, PRR15L, PTGER2, PTPN3, PYCARD,
RAI2, RCBTB2, RIPK1, RTL8A, RUFY2, SLC22A5, SLC41A3, TBK1, TEAD3, TKFC, TNK1, TOR3A, TRIM9, TSPYL2, TTLL7, USB1, WDR76, ZDHHC18, ZFP69B, ZNF197, ZNF611, ZNF804A, ZNF813, ZNF862, ZSCAN26
